# valproic acid_mus musculus_gpl1261_gds3002

Organism: Mus musculus (genes given as human orthologs)
Source: Harmonizome dataset GEO Signatures of Differentially Expressed Genes for Small Molecules
Set type: small molecule perturbation
Association: gene-small molecule associations by differential expression of gene following small molecule perturbation
Measurement: gene expression by microarray

Increased expression (1308):
ABCA5 ABCD3 ABCG2 ABHD17A ABHD4 ACADL ACADM ACAP2 ACAT1 ACBD5 ACOT7 ACTR10 ACTR1A ACYP1 ADAM9 ADD3 ADGRA3 ADGRL1 ADH5 ADK ADPRH ADSS2 AFAP1L2 AFDN AGFG1
AHCYL1 AHCYL2 AHR AKAP11 AKAP12 AKIRIN1 AKR1A1 AKR1B1 AKR1B10 ALDH18A1 ALDH2 ALDOA ANK3 ANKRD13C ANKRD29 ANLN ANP32A ANP32E ANTKMT ANXA3 ANXA6 AP1S2 AP2A2 AP2S1 AP3S1
APEH APH1B API5 APOO APP AQP1 ARF3 ARGLU1 ARHGAP11A ARHGAP29 ARL3 ARL5A ARL6 ARL6IP1 ARMCX2 ARMCX3 ARPC3 ARPC5 ARPC5L ARPP19 ASAH1 ASF1A ASF1B ASNS ASNSD1
ASRGL1 ATL2 ATOX1 ATP11A ATP13A3 ATP5F1A ATP5F1C ATP5F1D ATP5IF1 ATP5MC3 ATP5MK ATP5PD ATP5PF ATP5PO ATP6AP2 ATP6V0B ATP6V0C ATP6V0D1 ATP6V0E1 ATP6V1A ATP6V1C1 ATP6V1D ATP6V1E1 ATP6V1F ATP6V1G1
ATRAID ATRNL1 AVPI1 AXL B2M B3GNT1 B4GALT3 BACE1 BAG2 BAG6 BAHD1 BASP1 BBLN BBX BCAP31 BCKDHB BDNF BEX3 BICC1 BLVRA BLVRB BMPR2 BNIP3 BNIP3L BOLA2
BPGM BPNT2 BRI3BP BSG BTBD1 BUB1 BUB1B BUB3 C12orf57 C1GALT1 C1S C5orf15 C5orf24 CACNA1G CALM1 CALM2 CALM3 CAPN6 CAPZA2 CARHSP1 CAST CASTOR2 CAVIN2 CBX3 CBX4
CCDC107 CCDC124 CCDC50 CCDC90B CCNB2 CCND2 CCND3 CCNG2 CCNH CCNI CCT2 CCT4 CCT7 CD109 CD164 CD248 CD302 CD34 CD81 CD9 CDC34 CDC42EP3 CDC50A CDCA3 CDK2AP2
CDK5 CDK9 CDKN1B CDKN3 CDON CDS2 CEBPB CELF5 CENPF CENPP CETN2 CFAP36 CFAP418 CFL1 CHCHD2 CHCHD3 CHCHD6 CHCHD7 CHMP2B CHMP4B CHMP5 CHP1 CHST1 CISD1 CIT
CITED2 CKS1B CKS2 CLDN1 CLDN25 CLINT1 CLIP3 CLSTN1 CLTA CLYBL CMC1 CMC2 CNDP2 CNEP1R1 CNIH1 CNOT7 CNP CNTN1 COL11A1 COL1A1 COL4A1 COL4A5 COL8A2 COMMD3 COPG2
COPS2 COPS6 COPS9 CORO1B COTL1 COX17 COX19 COX20 COX4I1 COX5A COX5B COX6A1 COX6B1 COX6C COX7A2 COX7A2L COX7C COX8A COXFA4 COXFA4L3 CPD CPE CPNE3 CPSF6 CPT1A
CREG1 CRIP1 CRIP2 CRK CRLF1 CRYZ CRYZL1 CS CSNK2B CSRP1 CSRP2 CST3 CSTB CSTF2 CTNNAL1 CTNNB1 CTNNBL1 CTSB CTSD CTSH CTSL CTSZ CTTN CTTNBP2NL CTXN1
CUEDC2 CUTA CXXC5 CYC1 CYCS CYP1B1 CYP39A1 DAG1 DAP DAZAP2 DBI DCTN3 DCTN6 DCUN1D4 DCXR DDA1 DDAH1 DDAH2 DDT DDX5 DENND5A DERL1 DESI2 DHX32 DHX40
DIP2A DIPK1A DIRAS2 DIXDC1 DLG1 DNAJB4 DNAJB6 DNAJC10 DNAJC15 DNAJC8 DNPEP DOCK7 DOCK9 DPCD DPY19L1 DPYSL3 DRAM1 DRAP1 DSTN DUSP14 DUSP3 DUT DYNC1I2 DYNLL2 DYNLT1
DYNLT3 EBAG9 ECM1 EDF1 EEF1B2 EEIG2 EFHD2 EFR3A EGR1 EID1 EIF1 EIF2B2 EIF3C EIF3D EIF3E EIF3F EIF3H EIF3K EIF3L EIF4B EIF4E EIF4E3 EIF4H EIF5A ELOB
ELOC ELOVL5 EMB EMC2 ENAH ENO3 ENPEP EPB41L3 EPHB6 EPHX1 EPS15 ERGIC3 ERMP1 ESYT1 ETFA ETFDH ETFRF1 ETNK1 EVI5 EXOC4 EXT2 EXTL2 EYA1 EZR F2R
FAM111A FAM117A FAM117B FAM120A FAM135A FAM162A FAM168A FAM171B FAM174A FAM219A FAM234A FAM3C FAM8A1 FAR1 FAU FBH1 FBLN2 FBXW11 FDFT1 FGFRL1 FILIP1L FIP1L1 FKBP3 FKBP4 FLNB
FLOT2 FNBP1L FRRS1 FRYL FSCN1 FSTL1 FTL FUCA1 FXYD5 FYN G3BP2 G6PD GABARAPL1 GABARAPL2 GABBR1 GALK2 GALM GALNT12 GALNT2 GAPDH GAS2L3 GAS6 GATM GBA1 GCHFR
GCLC GDI1 GDI2 GET1 GFUS GGH GHITM GINM1 GKAP1 GLG1 GLMP GLRX GLTP GLUL GM2A GMDS GNA11 GNAI2 GNB2 GNB4 GNB5 GNG10 GNG12 GNG5 GNS
GOLM1 GOLM2 GOT2 GPC1 GPC4 GPRC5A GPSM2 GPX4 GRB14 GREM2 GRINA GRN GSDME GSN GSPT1 GSTA4 GSTM1 GSTM5 GSTO1 GSTP1 GSTT1 GTF2IRD1 GULP1 GYG1 H1-10
H2AC6 H2AJ H2AX H2AZ1 H2AZ2 H2BC9 H3-3A H3-3B H3-5 HACD3 HACD4 HADH HADHB HAGHL HAUS1 HAUS4 HAX1 HDAC1 HDAC6 HDIP1 HEBP2 HECA HEXB HIGD2A HIKESHI
HINT1 HIPK2 HK1 HLA-A HMG20B HMGA1 HMGB3 HMGN1 HMGN3 HMGN5 HMOX2 HNRNPA0 HNRNPAB HNRNPK HOPX HPCAL1 HS2ST1 HSBP1 HSD17B10 HSD17B11 HSD17B4 HSD17B8 HSPA13 HSPA4L HSPA8
HSPB1 HSPH1 HTATIP2 HTRA1 IAH1 ID1 ID2 ID4 IDH1 IDH2 IDH3A IDNK IFIT2 IFITM2 IFT22 IFT27 IFT57 IFT80 IFTAP IGBP1 IGF2BP2 IGF2R IGSF3 IGSF8 ILK
IMMP1L IMP3 ING1 INSIG2 INTS6 IPO5 ISCA2 ISG20 ISOC1 ITFG1 ITGA6 ITM2B ITM2C ITPR3 ITPRID2 JAG1 JAK1 JPT1 JUND KATNB1 KAZALD1 KCTD17 KDELR2 KDM1A KDM5B
KHDRBS1 KIAA0930 KIF16B KIF22 KIF5B KIFAP3 KIFBP KIZ KLF3 KLF4 KLHDC10 KLHDC8A KLHDC9 KLHL5 KLHL7 KNTC1 KRAS KXD1 LAMB1 LAMP1 LAMP2 LAMTOR5 LANCL1 LAPTM4B LGMN
LIPA LOC102288414 LRP10 LRP11 LRPAP1 LRRC17 LSM5 LTA4H LY6E LYPLAL1 M6PR MACROD1 MAF MAF1 MAGI3 MALAT1 MAN2B1 MANEA MANF MAOA MAP1LC3A MAP1LC3B MAP2K1 MAPK1 MAPK3
MAPKAP1 MAPRE2 MAPRE3 MAPT MARCHF2 MARCHF6 MARCKS MARCKSL1 MCEE MCFD2 MCM7 MDH1 MDH2 ME1 MED28 MED30 MELK MEN1 METAP1 METRN METTL26 MEX3D MFF MFGE8 MFSD1
MFSD12 MGST3 MICOS10 MICOS13 MICU1 MIF MINDY2 MINDY3 MINPP1 MKNK2 MLF2 MMD MOCS2 MORN2 MPND MPZL1 MREG MRPL13 MRPL14 MRPL2 MRPL24 MRPL28 MRPL30 MRPL39 MRPL4
MRPL41 MRPL42 MRPL43 MRPL51 MRPL52 MSRB1 MTARC2 MTCH1 MTDH MTPN MTRES1 MVB12A MXI1 MYCBP MYCBP2 MYEF2 MYH10 MYH9 MYL12A MYL12B MZT2A NAAA NACA NADK2 NAGA
NAT2 NAV1 NAXE NBEA NBEAL1 NBR1 NCAM1 NCAPH NCAPH2 NCK2 NDFIP1 NDRG4 NDUFA1 NDUFA10 NDUFA11 NDUFA12 NDUFA13 NDUFA2 NDUFA3 NDUFA5 NDUFA6 NDUFA8 NDUFAB1 NDUFB10 NDUFB11
NDUFB4 NDUFB5 NDUFB6 NDUFB7 NDUFB9 NDUFC2 NDUFS2 NDUFS4 NDUFS5 NDUFV1 NDUFV2 NDUFV3 NEDD8 NEK7 NF2 NHERF1 NICN1 NID1 NID2 NINJ1 NIPSNAP1 NISCH NIT1 NLN NMT2
NOL7 NOP10 NPC2 NPDC1 NPEPPS NPTN NQO1 NR2F1 NRN1 NSG1 NSMCE4A NT5DC2 NUBPL NUDC NUDT4 NUDT9 NUF2 NUS1 NUSAP1 OAZ1 ODC1 ODF2 OGA OGDH OGT
OLA1 ORMDL1 OSBPL8 OSBPL9 OSR1 OSTM1 OXR1 PAFAH2 PAICS PAIP2B PAK1 PALM PAM16 PAPSS1 PARVB PAWR PBXIP1 PCBP4 PCCA PCNP PCYOX1 PDCD10 PDCD4 PDCD5 PDCD6IP
PDE6D PDGFRA PDHB PDIA3 PDK3 PDLIM1 PDPK1 PDPN PEBP1 PEX13 PFDN5 PFKM PFKP PFN2 PGAM1 PGK1 PGRMC1 PHB2 PHF10 PHGDH PI4K2B PID1 PIGF PIGQ PIGS
PIP4P1 PISD PITPNA PITPNM1 PITRM1 PJA2 PKD2 PKP2 PKP4 PLA2G4A PLA2G7 PLAAT3 PLAGL1 PLAT PLD3 PLEKHB2 PLIN3 PLOD2 PLPP2 PLXNB2 PMM1 PMP22 PNKD POC1B POLR1C
POLR1D POLR2B POLR2F POLR2I POLR2J PPM1B PPM1G PPME1 PPP1CA PPP1CC PPP1R11 PPP1R14B PPP1R14C PPP2R1A PPP3CA PPP3R1 PRDX1 PRDX2 PRDX3 PRDX4 PRDX5 PRDX6 PRELID1 PREPL PRIM1
PRKACA PRKACB PRKAR1A PRKG2 PRMT2 PRNP PRPS1 PRR13 PRSS23 PRUNE2 PSAT1 PSMA2 PSMA4 PSMA5 PSMA7 PSMB3 PSMB7 PSMD1 PSMD14 PSME4 PTCH1 PTEN PTGES PTGFRN PTGR1
PTGS1 PTMA PTN PTPN1 PTPRN PTPRS PTTG1 PWWP3B PYGB QARS QPCT R3HDM1 RAB11A RAB13 RAB18 RAB28 RAB3B RAB3D RAB3IP RAB5IF RAC1 RACK1 RAD23B RAET1E RALGPS2
RAP1B RASAL2 RBBP4 RBIS RBPJ RBX1 RECK REEP3 REEP5 RELCH RELL1 RETREG1 RFK RFLNB RGS10 RHOD RHOQ RIDA RNASE4 RNASEH2C RNASEK RNASET2 RND3 RNF141 RNF181
RNF187 RNF26 RNF5 RNPS1 RO60 ROGDI ROMO1 RPA1 RPA3 RPL10 RPL10A RPL13 RPL13A RPL14 RPL15 RPL18 RPL18A RPL21 RPL22 RPL23 RPL23A RPL24 RPL26 RPL27 RPL28
RPL31 RPL32 RPL34 RPL35 RPL36 RPL37A RPL38 RPL5 RPL6 RPL7 RPL8 RPL9 RPLP2 RPS10 RPS11 RPS14 RPS15 RPS17 RPS18 RPS19 RPS20 RPS21 RPS24 RPS28 RPS29
RPS4X RPS5 RPS6KA2 RPS6KA3 RPS7 RPS8 RPSA RRAS RRP1 RSPH3 RSRC1 RTCA RTN3 RTRAF RWDD1 RYBP S100A10 S100A13 S100A6 SAMD9L SAP30 SARAF SARS1 SAT1 SBF2
SBNO1 SCAF11 SCP2 SCPEP1 SCRN1 SDC1 SDC3 SDHAF4 SDHB SDHC SEC11C SECISBP2L SELENOM SELENOP SELENOW SEPTIN5 SEPTIN8 SERINC1 SERPINB1 SERPINB6 SERPINE2 SESN1 SESN3 SF1 SF3B5
SGCB SH3BGRL SH3BGRL3 SH3GLB1 SH3GLB2 SHKBP1 SIRT2 SKAP2 SKIC8 SKIL SKP1 SLC25A1 SLC25A12 SLC25A30 SLC25A39 SLC26A7 SLC29A1 SLC38A10 SLC44A1 SLC44A2 SLC48A1 SLC66A3 SMARCD2 SMC4 SMIM8
SNAI2 SNAP47 SNAPC2 SNAPIN SNRPD2 SNRPE SNRPG SNU13 SNX10 SNX14 SNX2 SOD1 SORD SOS1 SOX4 SPAG9 SPC25 SPECC1 SPIN1 SPOP SPP1 SPTAN1 SPTBN1 SQOR SRI
SRP14 SRP9 SRPK2 SRRM2 SRSF6 SSBP2 ST13 ST3GAL5 ST6GAL1 STBD1 STK17B STK25 STK4 STMN1 STOM STRBP STX6 STX7 STXBP1 SUB1 SUCLG1 SUCO SUDS3 SULF2 SUMO1
SUN1 SUN2 SVBP SWI5 SYAP1 SYN1 SYNGR2 SYNJ2BP TACC1 TAF10 TAF13 TALDO1 TAMALIN TAX1BP1 TBCA TBCB TBCD TCF19 TCN2 TCP1 TEAD2 TECR TES TEX30 TFB1M
TFPI TGFBI THBD THBS1 THBS3 THY1 TINAGL1 TIPARP TJP1 TJP2 TLE5 TM2D2 TM4SF1 TM7SF3 TM9SF2 TMA7 TMBIM4 TMBIM6 TMED10 TMED2 TMED4 TMEM106B TMEM106C TMEM132A TMEM160
TMEM167A TMEM176B TMEM184C TMEM218 TMEM256 TMEM259 TMEM37 TMEM47 TMEM50A TMEM50B TMEM60 TMEM64 TMEM86A TMEM88 TMEM9B TMSB10 TMSB4X TMTC4 TMX4 TNFAIP1 TNK2 TOMM20 TOMM40L TOP2A TOR1AIP2
TP53BP1 TP63 TPD52L1 TPI1 TPP1 TPR TRAPPC1 TRIB2 TRIM2 TRNP1 TSC22D1 TSPAN3 TSPAN31 TSPAN6 TSPAN9 TSPO TSPYL1 TSPYL4 TTC13 TTC21B TTLL1 TUBA4A TUBB TUBB2A TUBB2B
TUBB3 TUBB4B TUBG1 TULP3 TVP23B TWF1 TXNDC16 TXNDC17 TXNIP TXNRD1 UBA1 UBA52 UBALD2 UBC UBE2A UBE2B UBE2C UBE2D2 UBE2E3 UBE2H UBE2I UBE2T UBE2V1 UBL3 UBQLN1
UBXN1 UGP2 UNC119 UQCC5 UQCRFS1 UQCRH UQCRQ UROD USP22 USP3 USP32 USP39 UXS1 VAMP4 VAPA VAT1 VCAN VDAC1 VDAC2 VIPAS39 VLDLR VMA21 VPS28 VPS29 VPS41
VPS4B VPS53 VTA1 VTI1B WASF1 WBP1 WDR26 WDR6 WFS1 WNK1 WNT6 XDH XPO1 XPR1 XTBD1 YAF2 YPEL5 YWHAB YWHAE ZBED5 ZC2HC1A ZCRB1 ZDHHC6 ZFAND4 ZFAND6
ZHX1 ZNF148 ZNF277 ZNF326 ZNF526 ZNF622 ZNF706 ZWINT

Study: GDS3002
Link: http://www.ncbi.nlm.nih.gov/geo/query/acc.cgi?acc=GDS3002
